CPC006 SNU1040 6H-su11652-10.0
Homo sapiens, Enrichr library LINCS L1000 Chem Pert

Set type: genes differentially expressed after treatment with a drug or compound
Resource: https://clue.io/

Up-regulated or higher (99):
ZRSR2, WNT7A, DLGAP2, BTF3P11, A2M, ZNF84, LOC100505650, EHD2, ITGA2B, PPIA, NOTCH1, INTS9, DBI, EN1, ZPBP, DUT, MT1G, IGHMBP2, TMT1A, HTR5A, BAG3, AHR, CCKAR, CAPN10, PTPN22,
MTMR7, TANC2, LHCGR, KDM3A, PKLR, IGF2BP2, ZNF839, EXT1, NEU2, OGT, CA14, NOS3, NPEPL1, PYY, POLR2I, IGHM, SDC1, JUN, ZNF93, NALF2, ARHGAP35, MEIS3P1, PGGT1B, ATP6V0A2, PATJ,
CCND1, REEP4, ATP2B1, PRDM1, OR7A5, RTN3, ALOX5AP, MAP2K2, ZYX, NBR1, FBXO24, PTMA, NCR1, ZNHIT2, EDEM3, ATP6V1F, EI24, HNRNPA3, PPFIBP2, TBX2, ATP6V0A1, ZNF783, POU3F2, DERA, PREPL,
AGO2, ZSCAN12, KCND3, ATP5F1D, ZP2, WSB2, ITCH, NCR3, ATXN10, TCF21, WSB1, ITGB1BP1, SLC26A1, KRT5, ZNRF4, CCND2, DCAF11, POLR1HASP, ZNHIT1, RAC2, PKP3, LPAL2, A4GALT, LAMB4

Down-regulated or lower (91):
- TAF6 (TATA-box binding protein associated factor 6)
- EML3 (EMAP like 3)
- CRYZL1 (crystallin zeta like 1)
- GPAA1 (glycosylphosphatidylinositol anchor attachment 1)
- FAT1 (FAT atypical cadherin 1)
- GNPDA1 (glucosamine-6-phosphate deaminase 1)
- GZMK (granzyme K)
- EHD3 (EH domain containing 3)
- BLOC1S1 (biogenesis of lysosomal organelles complex 1 subunit 1)
- ATP5MG (ATP synthase membrane subunit g)
- TIMCC (TIM double twin CX3C motif chaperone)
- PSMA7 (proteasome 20S subunit alpha 7)
- ISL1 (ISL LIM homeobox 1)
- GM2A (ganglioside GM2 activator)
- TIMM9 (translocase of inner mitochondrial membrane 9)
- ATXN7L1 (ataxin 7 like 1)
- CHD7 (chromodomain helicase DNA binding protein 7)
- ABHD2 (abhydrolase domain containing 2, acylglycerol lipase)
- CACNB1 (calcium voltage-gated channel auxiliary subunit beta 1)
- MCTP1 (multiple C2 and transmembrane domain containing 1)
- EHD1 (EH domain containing 1)
- ACTL7A (actin like 7A)
- ADM (adrenomedullin)
- CCR2 (C-C motif chemokine receptor 2)
- EP300 (EP300 lysine acetyltransferase)
- EPB41L2 (erythrocyte membrane protein band 4.1 like 2)
- ADD3 (adducin 3)
- ATP2C1 (ATPase secretory pathway Ca2+ transporting 1)
- CEP85 (centrosomal protein 85)
- IGHM (immunoglobulin heavy constant mu)
- COPS8 (COP9 signalosome subunit 8)
- EIF2B3 (eukaryotic translation initiation factor 2B subunit gamma)
- NRG1 (neuregulin 1)
- CDC25B (cell division cycle 25B)
- ATP6V1D (ATPase H+ transporting V1 subunit D)
- DKC1 (dyskerin pseudouridine synthase 1)
- KXD1 (KxDL motif containing 1)
- FKBP4 (FKBP prolyl isomerase 4)
- GFPT1 (glutamine--fructose-6-phosphate transaminase 1)
- GZMB (granzyme B)
- DHRS2 (dehydrogenase/reductase 2)
- BRD4 (bromodomain containing 4)
- ACTL8 (actin like 8)
- BLK (BLK proto-oncogene, Src family tyrosine kinase)
- CDKN1C (cyclin dependent kinase inhibitor 1C)
- ADCY2 (adenylate cyclase 2)
- EIF1AX (eukaryotic translation initiation factor 1A X-linked)
- DOC2A (double C2 domain alpha)
- SKIC2 (SKI2 subunit of superkiller complex)
- ARHGAP25 (Rho GTPase activating protein 25)
- H3C11 (H3 clustered histone 11)
- ANKRD12 (ankyrin repeat domain 12)
- ARID1A (AT-rich interaction domain 1A)
- GABRA4 (gamma-aminobutyric acid type A receptor subunit alpha4)
- SGF29 (SAGA complex associated factor 29)
- DDR1 (discoidin domain receptor tyrosine kinase 1)
- ACO2 (aconitase 2)
- FGA (fibrinogen alpha chain)
- BIN1 (bridging integrator 1)
- DPF2 (double PHD fingers 2)
- AKR1C1 (aldo-keto reductase family 1 member C1)
- ME2 (malic enzyme 2)
- SASH3 (SAM and SH3 domain containing 3)
- LINC01565 (long independently transcribed non-coding RNA 1565)
- HSPH1 (heat shock protein family H (Hsp110) member 1)
- CREM (cAMP responsive element modulator)
- MELK (maternal embryonic leucine zipper kinase)
- RFC2 (replication factor C subunit 2)
- NPAS2 (neuronal PAS domain protein 2)
- CD81 (CD81 molecule)
- ARPP19 (cAMP regulated phosphoprotein 19)
- CIB2 (calcium and integrin binding family member 2)
- HESX1 (HESX homeobox 1)
- CASP10 (caspase 10)
- KNOP1 (lysine rich nucleolar protein 1)
- CLN3 (CLN3 lysosomal/endosomal transmembrane protein, battenin)
- COMT (catechol-O-methyltransferase)
- AP3S2 (adaptor related protein complex 3 subunit sigma 2)
- EIF4EBP1 (eukaryotic translation initiation factor 4E binding protein 1)
- AK2 (adenylate kinase 2)
- CASKIN2 (CASK interacting protein 2)
- CAPNS1 (calpain small subunit 1)
- FAM135A (family with sequence similarity 135 member A)
- FKBP14 (FKBP prolyl isomerase 14)
- ADCK2 (aarF domain containing kinase 2)
- GATA3 (GATA binding protein 3)
- ITGB4 (integrin subunit beta 4)
- CLN5 (CLN5 lysosomal BMP synthase)
- CLPP (caseinolytic mitochondrial matrix peptidase proteolytic subunit)
- DPY19L2P2 (DPY19L2 pseudogene 2)
- BBS7 (Bardet-Biedl syndrome 7)
